Organism: Homo sapiens
Source: Harmonizome dataset Tahoe Therapeutics Tahoe 100M Perturbation Atlas
Set type: drug perturbation
Association: gene-drug perturbation associations by differential expression of gene following drug perturbation
Measurement: gene expression by RNA-seq

Increased expression (100):
MT2A B2M AKAP12 GAPDH ASPH TIMP1 NDRG1 COL6A3 STC1 FTL TPT1 PLOD2 SERPINE1 TGFBI RPL37A RPS3 VIM LDHA RACK1 LOX HLA-A RPS19 NAMPT HLA-B ITGA2
CD44 ENO1 EIF1 CALM1 SMAD3 RPL28 CD59 RPS8 RPL12 PLAUR RPS27A RPS20 RPL37 WWTR1 NFE2L1 MCFD2 RPL19 RPL35A NPM1 RPL36 RPL23 RPS12 RPL18 RPS17 OSMR
MT1X LOC112694756 RIGI ZNF841 TIMP3 FAM107B SEC61G LGALS1 NACA SLC14A1 PGK1 EGR1 SLC6A6 RPL26 BACE2 ITGB3BP RPS6 RPL31 RPL9 ANXA2 LOXL2 POFUT4 SEC31A TXNIP RPL11
ATF4 RPLP2 COL5A1 YWHAZ LMAN1 ZNF292 CTNNA1 MACF1 EIF4G2 RPS27 CSDE1 NFE2L2 RPL17-C18orf32 WSB1 TPI1 CLIC1 ZBTB20 RPL35 INHBA RPS13 CAVIN1 HIPK2 RPL38 PTPRM RPS24

Decreased expression (100):
- IGFBP3 (insulin like growth factor binding protein 3)
- HSP90B1 (heat shock protein 90 beta family member 1)
- GRB10 (growth factor receptor bound protein 10)
- TPM4 (tropomyosin 4)
- FN1 (fibronectin 1)
- NUCKS1 (nuclear casein kinase and cyclin dependent kinase substrate 1)
- GLS2 (glutaminase 2)
- POTEF (POTE ankyrin domain family member F)
- PTMA (prothymosin alpha)
- DST (dystonin)
- HILPDA (hypoxia inducible lipid droplet associated)
- RAB7A (RAB7A, member RAS oncogene family)
- CENPF (centromere protein F)
- PDIA3 (protein disulfide isomerase family A member 3)
- SDK1 (sidekick cell adhesion molecule 1)
- GFPT1 (glutamine--fructose-6-phosphate transaminase 1)
- NLGN1 (neuroligin 1)
- PTPRG (protein tyrosine phosphatase receptor type G)
- CENPE (centromere protein E)
- PSMD14 (proteasome 26S subunit, non-ATPase 14)
- NAV2 (neuron navigator 2)
- PABPC1 (poly(A) binding protein cytoplasmic 1)
- CD99 (CD99 molecule (Xg blood group))
- SPAG9 (sperm associated antigen 9)
- TPX2 (TPX2 microtubule nucleation factor)
- ACTG1 (actin gamma 1)
- DHX15 (DEAH-box helicase 15)
- NAV1 (neuron navigator 1)
- GBE1 (1,4-alpha-glucan branching enzyme 1)
- HNRNPA2B1 (heterogeneous nuclear ribonucleoprotein A2/B1)
- SLC7A5 (solute carrier family 7 member 5)
- COMMD10 (COMM domain containing 10)
- RBPJ (recombination signal binding protein for immunoglobulin kappa J region)
- HSPA5 (heat shock protein family A (Hsp70) member 5)
- COG5 (component of oligomeric golgi complex 5)
- TNS3 (tensin 3)
- TRA2A (transformer 2 alpha homolog)
- ITGAV (integrin subunit alpha V)
- KCNMA1 (potassium calcium-activated channel subfamily M alpha 1)
- EGFR (epidermal growth factor receptor)
- PKM (pyruvate kinase M1/2)
- PTGES2 (prostaglandin E synthase 2)
- TUBA1B (tubulin alpha 1b)
- BIRC6 (baculoviral IAP repeat containing 6)
- PIK3C2A (phosphatidylinositol-4-phosphate 3-kinase catalytic subunit type 2 alpha)
- SLC7A11 (solute carrier family 7 member 11)
- ACBD3 (acyl-CoA binding domain containing 3)
- ANLN (anillin, actin binding protein)
- TAX1BP1 (Tax1 binding protein 1)
- ERC1 (ELKS/RAB6-interacting/CAST family member 1)
- PDE4D (phosphodiesterase 4D)
- LCORL (ligand dependent nuclear receptor corepressor like)
- TOP2A (DNA topoisomerase II alpha)
- CUX1 (cut like homeobox 1)
- DIAPH3 (diaphanous related formin 3)
- PIAS2 (protein inhibitor of activated STAT 2)
- ANKIB1 (ankyrin repeat and IBR domain containing 1)
- MMP12 (matrix metallopeptidase 12)
- KCNQ5 (potassium voltage-gated channel subfamily Q member 5)
- COL5A2 (collagen type V alpha 2 chain)
- DHRSX (dehydrogenase/reductase X-linked)
- XYLT1 (xylosyltransferase 1)
- SBF2 (SET binding factor 2)
- MAP1B (microtubule associated protein 1B)
- ADARB1 (adenosine deaminase RNA specific B1)
- BRD2 (bromodomain containing 2)
- HERC4 (HECT and RLD domain containing E3 ubiquitin protein ligase 4)
- MAP4 (microtubule associated protein 4)
- COPA (coat protein complex I subunit alpha)
- NALF1 (NALCN channel auxiliary factor 1)
- PCDHB16 (protocadherin beta 16)
- KCMF1 (potassium channel modulatory factor 1)
- CFDP1 (chromatin remodeling protein CFDP1)
- GNB1 (G protein subunit beta 1)
- UBAP2 (ubiquitin associated protein 2)
- ADAM9 (ADAM metallopeptidase domain 9)
- LCOR (ligand dependent nuclear receptor corepressor)
- ASPM (assembly factor for spindle microtubules)
- RAB1A (RAB1A, member RAS oncogene family)
- SMG1 (SMG1 nonsense mediated mRNA decay associated PI3K related kinase)
- KPNB1 (karyopherin subunit beta 1)
- MKLN1 (muskelin 1)
- SETX (senataxin)
- TCERG1 (transcription elongation regulator 1)
- UBE2K (ubiquitin conjugating enzyme E2 K)
- CANX (calnexin)
- AP1G1 (adaptor related protein complex 1 subunit gamma 1)
- MAP1LC3B (microtubule associated protein 1 light chain 3 beta)
- GNPDA1 (glucosamine-6-phosphate deaminase 1)
- HIBADH (3-hydroxyisobutyrate dehydrogenase)
- SEMA5A (semaphorin 5A)
- ZNF451 (zinc finger protein 451)
- ZFAND3 (zinc finger AN1-type containing 3)
- DCAF7 (DDB1 and CUL4 associated factor 7)
- SENP6 (SUMO specific peptidase 6)
- EDIL3 (EGF like and discoidin domains 3)
- ABL2 (ABL proto-oncogene 2, non-receptor tyrosine kinase)
- SCLT1 (sodium channel and clathrin linker 1)
- ARHGEF2 (Rho/Rac guanine nucleotide exchange factor 2)
- BTAF1 (B-TFIID TATA-box binding protein associated factor 1)

Set: 18β-Glycyrrhetinic acid_H4
18β-Glycyrrhetinic acid perturbation in H4 cell line (Tahoe Therapeutics)
